Gene list: BRD-K58288048_-666_MCF7_6.0_h_10.0_um
Species: Homo sapiens
Database: Harmonizome dataset LINCS L1000 CMAP Signatures of Differentially Expressed Genes for Small Molecules
Set type: small molecule perturbation
Association: gene-small molecule associations by differential expression of gene following small molecule perturbation
Measurement: gene expression by L1000 assay

Increased expression (61):
- 1060P11.3
- ASNS (asparagine synthetase (glutamine-hydrolyzing))
- CAPN2 (calpain 2)
- CCND2 (cyclin D2)
- CD44 (CD44 molecule (IN blood group))
- CD55 (CD55 molecule (Cromer blood group))
- CDH1 (cadherin 1)
- CEACAM5 (CEA cell adhesion molecule 5)
- CEACAM6 (CEA cell adhesion molecule 6)
- CFB (complement factor B)
- CFD (complement factor D)
- CHAC1 (ChaC glutathione specific gamma-glutamylcyclotransferase 1)
- CHRDL1 (chordin like 1)
- CNPY3 (canopy FGF signaling regulator 3)
- CRABP2 (cellular retinoic acid binding protein 2)
- CXADR (CXADR cell adhesion molecule)
- CXCL1 (C-X-C motif chemokine ligand 1)
- CXCL6 (C-X-C motif chemokine ligand 6)
- CXCL8 (C-X-C motif chemokine ligand 8)
- CYP2B7P (cytochrome P450 family 2 subfamily B member 7, pseudogene)
- DDIT4 (DNA damage inducible transcript 4)
- DNAJC12 (DnaJ heat shock protein family (Hsp40) member C12)
- EPCAM (epithelial cell adhesion molecule)
- EPHA3 (EPH receptor A3)
- FCGBP (Fc gamma binding protein)
- FGFR2 (fibroblast growth factor receptor 2)
- FN1 (fibronectin 1)
- FOXG1 (forkhead box G1)
- GDF15 (growth differentiation factor 15)
- H2BC8 (H2B clustered histone 8)
- IER3 (immediate early response 3)
- KRT19 (keratin 19)
- LDB2 (LIM domain binding 2)
- LGALS1 (galectin 1)
- LMO3 (LIM domain only 3)
- MGP (matrix Gla protein)
- MINDY1 (MINDY lysine 48 deubiquitinase 1)
- MMD (monocyte to macrophage differentiation associated)
- NPTX2 (neuronal pentraxin 2)
- NT5E (5'-nucleotidase ecto)
- OLFM4 (olfactomedin 4)
- PELI1 (pellino E3 ubiquitin protein ligase 1)
- PER1 (period circadian regulator 1)
- PSD3 (pleckstrin and Sec7 domain containing 3)
- RGCC (regulator of cell cycle)
- RNASE1 (ribonuclease A family member 1, pancreatic)
- SCNN1A (sodium channel epithelial 1 subunit alpha)
- SERPINA3 (serpin family A member 3)
- SFRP4 (secreted frizzled related protein 4)
- SH3YL1 (SH3 and SYLF domain containing 1)
- SHB (SH2 domain containing adaptor protein B)
- SHTN1 (shootin 1)
- SLC2A3 (solute carrier family 2 member 3)
- SNCAIP (synuclein alpha interacting protein)
- SYBU (syntabulin)
- SYT1 (synaptotagmin 1)
- TPD52 (tumor protein D52)
- TPSAB1 (tryptase alpha/beta 1)
- TSC22D3 (TSC22 domain family member 3)
- VTCN1 (V-set domain containing T cell activation inhibitor 1)
- WFDC2 (WAP four-disulfide core domain 2)

Decreased expression (27):
- OXTR (oxytocin receptor)
- TBX2 (T-box transcription factor 2)
- LAP3 (leucine aminopeptidase 3)
- CXCL9 (C-X-C motif chemokine ligand 9)
- ZIC1 (Zic family zinc finger 1)
- RRP8 (ribosomal RNA processing 8)
- PPIF (peptidylprolyl isomerase F)
- NUP98 (nucleoporin 98 and 96 precursor)
- TNFRSF12A (TNF receptor superfamily member 12A)
- KRT17 (keratin 17)
- SFN (stratifin)
- IFIT3 (interferon induced protein with tetratricopeptide repeats 3)
- CEBPA (CCAAT enhancer binding protein alpha)
- CHST2 (carbohydrate sulfotransferase 2)
- CXCL10 (C-X-C motif chemokine ligand 10)
- CXCL13 (C-X-C motif chemokine ligand 13)
- STAT1 (signal transducer and activator of transcription 1)
- CA2 (carbonic anhydrase 2)
- PDGFA (platelet derived growth factor subunit A)
- GBP1 (guanylate binding protein 1)
- ALCAM (activated leukocyte cell adhesion molecule)
- CBLB (Cbl proto-oncogene B)
- CD59 (CD59 molecule (CD59 blood group))
- CADM1 (cell adhesion molecule 1)
- HDDC2 (HD domain containing 2)
- PLEKHM1 (pleckstrin homology and RUN domain containing M1)
- GRWD1 (glutamate rich WD repeat containing 1)
